# sulfaquinoxaline

Organism: Homo sapiens
Source: DSigDB
Evidence: expression signature from Connectivity Map microarrays

Down in HL60 cells (1):
COG5

Up in HL60 cells (2):
NCKAP1L, SLC16A3
